FZD4 knockdown 96h HT29
Homo sapiens, Enrichr library L1000 Kinase and GPCR Perturbations

Set type: genes differentially expressed after knockdown, knockout, mutation or overexpression of the named gene
Resource: https://clue.io/

Up-regulated or higher (300):
A4GNT, AATF, ABHD11, ABI2, ACTG1, ACVR2A, ADARB2, AGO4, AK4, ANGEL1, APBA3, APRT, ARAP1, ARFGAP3, ARHGAP45, ARHGEF15, ARHGEF38, ASAP1-IT1, ATAD5, ATP1A3, ATP1B3, ATP5MC2, ATP8A2, ATP9A, ATXN3,
B4GALT2, BAZ1A, BEST1, BICRAL, BOK, BRINP2, BTBD18, BTN1A1, BTNL2, C14orf93, CALCB, CASP9, CBLB, CBR3, CCDC7, CD37, CD3E, CD3G, CD40LG, CDC123, CDH17, CDKN2D, CHRNA6, CHTOP, COMMD4,
CT55, DGCR11, DNAH9, DNAI2, DNAJC16, DNM1, DYNLL1, EAPP, EBLN2, EIF2S2, EIF4EBP1, ELF3, EMID1, ENO1, ENTPD3, EP300, EPHA3, EPS8L3, ERBB3, F2RL2, FAAP24, FAM120A, FASTK, FBXW10B, FGF22,
FKBP14, FLNB, FNDC4, FOXD2, FOXJ1, FOXN3, GALNT12, GAPDH, GAS8-AS1, GCM1, GDI2, GFRA2, GKN1, GLP1R, GNAI1, GNL3, GOSR1, GPHN, GPR176, GPSM3, GRK6, GSTM2, H6PD, HCFC1, HCG4B,
HEMK2, HLA-DRB6, HLCS, HOMER2, HR, HSPBAP1, HTT, HYAL4, IFNA1, IL25, IL33R, INO80D, INPP5K, ITGAM, KANSL3, KAT7, KCNQ1DN, KDM4B, KDM8, KIZ, KLHL29, KLHL35, KMT2A, KPNB1, KRI1,
KRT37, KRT38, KRTAP1-1, LAGE3, LDHA, LINC00652, LINC02249, LIPC, LOC440792, LUC7L3, LUZP4, MAK, MAT2A, MATK, MBL1P, MCTS1, MED12, MEGF8, MGAT5, MITF, MLH3, MMP27, MON2, MPHOSPH10, MRPL40,
MRPS31, MTHFD2, MX1, MXD4, MYL5, NAE1, NAP1L2, NARF, NDUFB3, NDUFB6, NENF, NEUROG3, NF1, NFE2L1, NFYC, NISCH, NKRF, NOL8, NPDC1, NPEPL1, NPHS2, NPY4R, NR6A1, NTS, NUMB,
NYX, ONECUT2, OR12D3, OR1D2, OR51E2, PACRG, PAIP2B, PAMR1, PCDHA3, PCTP, PIERCE1, PIN1P1, PLCE1, PLD2, PLEKHS1, PLS1, PNMA3, PNN, POU3F2, PPP6R1, PRDM11, PRKACG, PROS1, PRPF39, PTPN14,
PTPN6, PYHIN1, RAB26, RAB31, RAB4B, RAD51C, RANBP17, RB1, RBM23, RBM25, RDH16, RDH8, REL, REM1, REPS2, REV1, RGS7, RIBC2, RMND5A, RNASEH2B, RPE, RPGR, RPGRIP1, RPL11, RPL13P5,
RPL15, RPL26, RPL6, RPS15, RPS29, RPS6, RPUSD2, RSU1, SAP30L, SCIN, SCN10A, SEC31A, SEC61B, SEMA4F, SETD3, SETD4, SETDB1, SGCD, SH2B1, SLC16A10, SLC17A9, SLC1A4, SLC24A2, SLC31A1, SLC39A2,
SLC6A20, SMC3, SMPD2, SNW1, SON, SOX10, SPP1, ST6GALNAC2, STARD8, STEAP1B, STK11, SUMO2, SURF1, TAAR5, TAOK3, TBK1, TCTN1, TEX28, TFAP4, TLK1, TMEM231, TMEM74B, TMPRSS2, TNFRSF10D, TNFRSF9,
TNN, TRADD, TRAPPC10, TRIM31, TSPY1, TTF1, UBL4A, UQCC1, USP22, USP32, VDAC1, VIL1, VPS39, WDR59, WRNIP1, WSCD2, XAB2, XPO6, ZMYND10, ZNF124, ZNF37BP, ZNF446, ZNF480, ZNF518A, ZNF574

Down-regulated or lower (300):
ACSL6, ACTR3B, ADAM3A, ADAMTS12, AFF4, AHCY, AIF1, ALDH1B1, AMOTL2, AMT, ANK1, ANKRD27, ANTXR1, ANXA2, ARHGAP28, ATG5, ATP6V1B2, ATXN7L1, ATXN8OS, AZGP1P1, BCL9, BPNT1, C5AR2, C8A, CASR,
CCDC106, CCDC25, CCDC81, CCDC82, CCDC93, CDC14A, CDX4, CEBPE, CERS4, CERS6, CFL1, CHPF2, CLASP1, CLDN14, COIL, COX10, CPSF4, CSRNP3, CTAGE11P, CYP2E1, DCAF17, DCLK2, DCUN1D4, DIAPH2-AS1, DOCK5,
DPF1, DRG2, ECE1, EPB42, ERBB2, EXOSC1, EYA4, F9, FABP4, FAT2, FCAR, FGF20, FLJ11292, FMO4, FN3K, FOXM1, FRMPD4, FXN, FXYD7, FZD3, GADD45GIP1, GBA3, GBX1, GCAT, GLB1L,
GLP2R, GLRX3, GLUD1, GLYAT, GNA13, GNPDA1, GPD2, GPKOW, GPR135, GPR20, GPR52, GPR65, GRM8, GSC2, GSTM4, GSTT2, GTF3C2, H4C4, HACD3, HBEGF, HCN2, HLA-F-AS1, HNMT, HOXA2, HOXA6,
HOXB2, HPCAL4, HRG, HSF2BP, HSPA12A, HTR1D, HTR2C, HUS1, IFNA10, IL17A, IL1A, IL4, ILRUN, IMPG1, IMPG2, INS, IQCH, ITGAE, ITIH1, JMJD1C, KALRN, KCNC4, KCNJ3, KCNQ4, KLKB1,
KLRC4, KLRD1, KPNA3, KPNA6, KRT5, LAMC2, LINC00474, LINC01565, LOC100129361, LOC145678, LOC441601, LOC647070, LRIT1, LRRN2, MBNL2, MDFI, MED13, MED31, MIR22HG, MMP24, MOS, MRPS14, MSH4, MTHFSD, MTMR6,
MTOR, MYF6, MYH13, MYO5A, NCR2, NDOR1, NDUFA9, NDUFAF7, NEFL, NPAS1, NRAS, NTSR1, OBSL1, OPRM1, OR7E14P, ORC4, ORMDL2, OTUD7B, PAGR1, PANK4, PAQR5, PBOV1, PCDHA2, PCDHB1, PCDHB11,
PDGFB, PDIA4, PDSS2, PEX13, PFDN1, PGAP4, PILRA, PKIG, PKP1, PLA2G2F, PLEKHH3, PLG, PLP2, POU2F2, POU6F2, PPEF1, PPFIBP2, PPM1G, PPP1R3A, PPP4R2, PRIM2, PRPF40A, PSMA1, PSORS1C1, PTGER1,
PTN, PTPN21, PTPN22, RABIF, RAPSN, RBBP9, RBM12B-AS1, RFPL2, RIC8A, RMC1, RNF41, ROPN1B, RPS12, RPS3A, RTN4, S100A1, SAGE1, SCAND2P, SCNN1G, SDF4, SECISBP2L, SEMG1, SFT2D2, SGCG, SH3TC2,
SIGIRR, SIGLEC8, SLC12A5, SLC14A2, SLC25A42, SLC25A44, SLC27A6, SLC35B1, SLC35F2, SLC4A10, SLC4A1AP, SLC5A6, SLC6A7, SMARCD1, SOSTDC1, SPATS2, SPHK2, SPTLC3, SRPK3, SRPRA, SSX2IP, STK38L, STMN3, STOML1, STX2,
SUN2, TAAR3P, TAB1, TACR3, TARBP2, TBC1D22B, TBL1Y, TCN2, TESPA1, TEX13B, TEX261, TGM4, THOP1, THRA, TIA1, TLX2, TMEM230, TMEM40, TNFRSF21, TNNI3K, TNP2, TOPBP1, TP53AIP1, TRHR, TRIM5,
TRMT61A, TSN, TSPAN12, TUB, TUBA3C, TUT1, TXNDC9, UBXN4, VIPR2, VPS13A, VPS13D, VPS45, VPS53, VSIG10, VSIG4, WSB2, XIAP, ZNF180, ZNF208, ZNF407, ZNF408, ZNF609, ZNF613, ZSCAN12, ZSCAN32
